Organism: Homo sapiens
Source: Enrichr library RNAseq Automatic GEO Signatures Human
Set type: genes differentially expressed between conditions of a GEO RNA-seq study

Up-regulated or higher (250):
HSPA1A NOP58 SNX18P3 GALNT10 TUBA1B MRFAP1 HSP90AA1 LAPTM5 DUSP5 AC009299.4 MYL9 TRIP13 UHRF1 KRT81 PEG10 HMGB1 MRPL3 HSPD1 PSMA4 SHCBP1 HSPA5 PRKAR2A RRP15 DDX18 EIF2S1
EIF5A CCT8 GRWD1 FLRT2 PLK4 FER GJA1 ACTG1 TCP1 ZWILCH KPNA3 AMD1 BNIP3P2 ABCE1 SNRPG RP11-471G13.5 MTREX PIGK HNRNPAB DDX1 FKBP4 MYO5A SLC2A3 IFFO2 ADAM19
RAD51C HIF1A F2RL1 PSMD6 CD24 PPID TXNDC9 ILF2 VARS1 CCT2 GTF3C6 CSMD3 PRPF4 VCAN SOCS2 EBNA1BP2 HSP90AB1 CCT5 CSTF2 TRIP10 UCHL5 CDC42EP3 ANKRD1 DHX9 IGF2
S100A16 ARHGDIB CTPS1 ID3 FLNA TRIM71 CCT3 UTRN POLR1B RFC3 SMC2 IGFBP4 ADI1 EMP1 DDX21 PDLIM7 CCNA2 FOXO1 RPF2 ADGRL2 NUDT4 TOP2A SH3KBP1 DYNC1LI1 C12orf75
CIP2A VCL H3-3B ANXA5 AREG SLCO4A1 EIF5B MCM10 HNRNPR CCT4 TGFB2 HSPH1 HMGA1 TRIAP1 SDC2 LSM3 CCT7 AGPS JAG1 PMEPA1 RRM2 TSR1 TUBB TNS4 LTBP1
CEP55 BUB1B PCNA WDR43 ANP32A KIF20A RBM8A CHORDC1 MRPL18 LMNB1 SLC2A1 KITLG NUDC RDH10 MT2A PAK2 UBASH3B EREG ISM1 NOP56 MLH1 NAV2 ITGB1 SPTB PAICS
BRIX1 NES HNRNPA3 CCDC86 SPATS2L CCN1 FARSB HMMR FAS KRT8 SRSF1 PA2G4 PLXNA2 IVNS1ABP CAPN2 PLK2 HELLS IGFBP2 CDC20 WWC2 ZNHIT6 RP11-241F15.1 CACYBP FILIP1L PTGES3
CLDN1 ADGRG6 XRCC5 FRMD5 TRIM8 C2 HAT1 LYAR EIF3J NDC1 RAB3B CSE1L UTP20 HEXIM1 DUSP4 HSPE1 EIF4A2 METAP2 HPGD DNAJA1 PSMD12 MOSPD1 NCAPH ITGA5 SLC2A8
AEN RANBP1 EIF4G1 YWHAQ RBMS1 ENAH HNRNPH3 KRT80 HNRNPDL GUF1 SLC4A11 ATP2B4 KRT18 EZR SET EHMT1 ACTB PIGW THBS1 IGF2BP1 CDC6 NOLC1 IPO4 LAMA3 INHBB
SMC3 CALM2 MAD2L1 RPF1 FLG TRIM29 SLC1A3 NOL11 HNRNPU BRCA2 DMD HNRNPC NUCLEOLIN TPM4 CDH2 SERBP1 SPRY1 RAD23B HNRNPM TYMS NRP2 MYOF HSPA8 GPRC5A MYCN

Down-regulated or lower (250):
A2M ABCA2 ABCB1 ABCC3 ACP5 ACSL1 ACSS2 ACSS3 ADAMTS2 AFP AGO4 AGR2 AKR1B10 AKR1C1 AKR1C2 AKR1C3 ALB ALDH1A1 ANKRD10 ANXA2 ANXA4 APOE APOH ARHGAP26 ARSL
ASGR1 ATF4 ATP11A AVL9 AZGP1 B4GALNT1 BAAT BAHCC1 BEX1 BGN BHLHE40 BMF BNIP3 C3 CA9 CATSPERG CCDC69 CCDC92 CCL20 CD59 CDH16 CFB CFI CHI3L1 CHST15
CLCN7 CLDN12 CLDN2 CLIP2 CLRN3 CLU CNTNAP1 CNTNAP2 COCH COXFA4L2 CP CPE CPT1A CPVL CTSA CTSD CTSH CYP2B6 CYP51A1 DCHS2 DDIT4 DENND10 DGKK DNAJC5G EDARADD
EGFR EIF3D ENC1 EPHX1 ERBB3 ERP27 ETV1 F5 FADS1 FADS2 FAM111A FAM171B FDFT1 FGL1 FKBP9 FN1 GABRE GALNT6 GALNT7 GIGYF1 GK GLCE GPAM GPR15 GPRC6A
GRN GSE1 GSTK1 GTF2IP1 GTF2IP4 HBE1 HDAC5 HEPH HEXA HMCN1 HMOX1 HOXA13 IFI16 IGFBP1 IGSF3 IL7R INSR IQGAP2 ITIH2 ITPR2 JSRP1 KCNAB2 KRT20 LAMP1 LCN2
LINC03040 LOX LRP1 LRP11 LRRK1 MAN1A1 MGAT4A MLXIPL MOAP1 MR1 MTRNR2L1 MTRNR2L12 MTRNR2L6 MTRNR2L8 MUC13 MXD4 MYH7B MYO15B NDRG1 NFKBIZ NID1 NIPSNAP2 NLRP1 NOS3 NOX1
NPC1L1 NPNT NRCAM NSUN5P1 NXPH3 NXPH4 OAF OAT OLFM2 OPTN PANX2 PBXIP1 PCSK9 PGC PHGDH PLA2G2A PLA2G3 PLP1 PNKD PNRC1 PON1 PON2 POR PPARGC1A PRSS56
PRSS8 PSPH PTPRH QPRT RAP1GAP RARRES2 RBP4 RFLNB ROR1 SCNN1A SERINC5 SERPINA1 SERPINA6 SERPINA7 SERPINE1 SHTN1 SIGLEC15 SLC15A1 SLC16A2 SLC16A9 SLC1A4 SLC23A2 SLC44A4 SLC45A4 SLC7A8
SMPD3 SND1 SNX10 SOX12 SPOCK2 SPON2 SPP1 SPX SQSTM1 SRL SSC4D STEAP1 STEAP2 SULT1A1 SULT1C4 SUMF2 TACC2 TANK TAPBP TBXAS1 TCN2 TES TF TLL1 TM9SF2
TMC5 TMEM45B TMT1A TNFAIP2 TNFAIP3 TNFRSF11A TNFRSF14 TNRC18 TP53INP2 TRIM22 TRIM31 TRIM54 TRIM56 TTC28 TUBA1A UBD UBE2H UGT1A1 UGT1A6 VAV3 VEGFA VWF ZKSCAN1 ZNF185 ZNF701

Gene list: Gene-Expression Hepg2 15 Complement GSE143882 1
Study: GSE143882
